# CPEB1

Organism: Homo sapiens
Source: Harmonizome dataset CM4AI KOLF21J CRISPRi Gene Perturbation Atlas
Set type: gene perturbation
Association: gene-gene perturbation associations by differential expression of gene A following perturbation of gene B
Measurement: gene expression by RNA-seq

cytoplasmic polyadenylation element binding protein 1. This gene encodes a member of the cytoplasmic polyadenylation element binding protein family. This highly conserved protein binds to a specific RNA sequence, called the cytoplasmic polyadenylation element, found in the 3' untranslated region of some mRNAs. The encoded protein functions in both the cytoplasm and the nucleus. It is involved in the regulation of mRNA translation, as well as processing of the 3' untranslated region, and may play a role in cell proliferation and tumorigenesis. Alternative splicing results in multiple transcript variants. [provided by RefSeq, Jan 2014] (NCBI Entrez Gene Database, 64506)

Increased expression (231):
PCDH17, IL33, BNC1, TMEM150B, TFF2, NHLRC1, NDST4, SPDYE2B, TMEM71, ANKRD2, IDUA, LDHAL6A, TTPA, NUDT18, H4C12, TMPRSS11D, KCNK9, ABCG8, MARCHF10, IL26, GFAP, NFAM1, P2RX7, SSTR1, NBPF19,
GLUD2, NANOS3, PPBP, PLIN4, GNLY, SLC26A1, SCGN, CHRNG, CARD16, SLC6A2, PNMA5, UMOD, KCNJ9, PAEP, LONRF3, RNF141, ATOH8, AVP, KLLN, HMX1, MYL3, KCNE2, SLC28A3, RFPL2, PRKAB2,
ACIN1, MFAP4, BSX, GPR26, SPINT3, VRK2, REN, ITIH4, SPATA31G1, CYLC1, RDH8, BDKRB2, XKR3, LY6H, IMPG1, ATP4B, LOC107986837, GATA3, TRIM31, TMPRSS7, ALX3, CLEC20A, H2BW1, CATSPERZ, CBLIF,
G6PC1, FYB1, DEFB108B, GBP4, CD300LF, ZG16B, HNF1A, ACE2, CCR6, NXPE1, DMP1, PTPRQ, CCIN, PTTG2, FPR1, SLC22A14, SPAG16, HPR, ANXA13, CYP3A4, ABCB11, GDF9, GPR132, STARD6, TACR2,
GRHPR, OAF, TFEC, TLR2, SRMS, OR52N4, SUPT20HL1, GRK1, GLOD5, CYP1A1, FAM163A, WFDC9, NPHS2, TTC9B, IGFBP1, APLNR, DNAJC22, MGST1, ELANE, FCN1, CIDEA, SMIM22, STAB1, FNDC9, PCDHGA7,
TEKT1, IRAK1BP1, CRCP, FAIM2, POU4F2, GPR142, MGP, PPP1R13L, ADRA2A, PLCD4, BCL2L15, CHI3L2, CHST6, PLA1A, KLK12, EPGN, SST, ZC3H11D, IDI2, LPAR5, PRRX1, TMEM86A, ZNF648, NNMT, GH2,
LPA, PITX3, EIF3CL, LCP2, GRAP2, CARNS1, CCDC71L, GEMIN2, LVRN, PPP1R3G, CARD6, PGM5, MMP19, SETD7, ANPEP, NME2, NPIPA5, SLC37A3, ACTR3, DEK, LIPH, NPM1, TMED7, BNIP2, RPL24,
TNN, RORC, SPRR2F, LRRC56, MTX1, MAGT1, RPL27A, BTF3, FCF1, FGF4, LGALS7B, PRELP, CDK2AP1, CHST15, COG3, STK16, KRT19, DNAI2, PRKD2, PTPMT1, RPL7, WDR44, MRPS12, RPL3, ZNF701,
PMEPA1, NDUFA8, SLC16A1, CHKB, ELP1, FAF2, MANBAL, CENPO, CROCC, CHCHD2, CDKN1C, TANGO6, CBARP, WDR1, SGCE, ALKBH2, VGLL4, SLC25A15, TRAPPC13, NUDT15, PHGDH, WIZ, NRL, UBC, BBS7,
BCAT2, RBMS2, AHCY, RPS9, PPP1R3B, MECP2

Decreased expression (113):
- GCNT7 (glucosaminyl (N-acetyl) transferase family member 7)
- KANSL1L (KAT8 regulatory NSL complex subunit 1 like)
- IFI27 (interferon alpha inducible protein 27)
- PYDC1 (pyrin domain containing 1)
- DRICH1 (aspartate rich 1)
- XIRP2 (xin actin binding repeat containing 2)
- TM4SF18 (transmembrane 4 L six family member 18)
- GFRA3 (GDNF family receptor alpha 3)
- TMEM132D (transmembrane protein 132D)
- PCDHB13 (protocadherin beta 13)
- APOB (apolipoprotein B)
- ZNF436 (zinc finger protein 436)
- SPDYE6 (speedy/RINGO cell cycle regulator family member E6)
- SYCP2 (synaptonemal complex protein 2)
- PDE6A (phosphodiesterase 6A)
- FAM181B (family with sequence similarity 181 member B)
- PUS7L (pseudouridine synthase 7 like)
- PGBD2 (piggyBac transposable element derived 2)
- IFITM10 (interferon induced transmembrane protein 10)
- TAS2R46 (taste 2 receptor member 46)
- FN3KRP (fructosamine 3 kinase related protein)
- FSCN3 (fascin actin-bundling protein 3)
- NCF1 (neutrophil cytosolic factor 1)
- EDAR (ectodysplasin A receptor)
- AKR1D1 (aldo-keto reductase family 1 member D1)
- ZSCAN31 (zinc finger and SCAN domain containing 31)
- CCER2 (coiled-coil glutamate rich protein 2)
- LARS1 (leucyl-tRNA synthetase 1)
- H3-5 (H3.5 histone)
- HMGB4 (high mobility group box 4)
- NPIPA6 (nuclear pore complex interacting protein family, member A6)
- C17orf114 (chromosome 17 open reading frame 114)
- ZBTB7C (zinc finger and BTB domain containing 7C)
- ENKUR (enkurin, TRPC channel interacting protein)
- VSTM5 (V-set and transmembrane domain containing 5)
- NIM1K (NIM1 serine/threonine protein kinase)
- CATSPERD (catsper channel auxiliary subunit delta)
- IRF2-DT (IRF2 divergent transcript)
- TIGD6 (tigger transposable element derived 6)
- NPFFR1 (neuropeptide FF receptor 1)
- CD52 (CD52 molecule)
- C1QTNF2 (C1q and TNF related 2)
- CSAG3 (CSAG family member 3)
- BTRC (beta-transducin repeat containing E3 ubiquitin protein ligase)
- NCMAP (non-compact myelin associated protein)
- C5orf47 (chromosome 5 open reading frame 47)
- FGFR2 (fibroblast growth factor receptor 2)
- TSACC (TSSK6 activating cochaperone)
- PRKAA2 (protein kinase AMP-activated catalytic subunit alpha 2)
- RREB1 (ras responsive element binding protein 1)
- GLMN (glomulin)
- NRG2 (neuregulin 2)
- BCO2 (beta-carotene oxygenase 2)
- RRAGB (Ras related GTP binding B)
- VPS50 (VPS50 subunit of EARP/GARPII complex)
- SEC22A (SEC22 homolog A, vesicle trafficking protein)
- THRB (thyroid hormone receptor beta)
- LGALS3BP (galectin 3 binding protein)
- SLC9A7 (solute carrier family 9 member A7)
- FAT3 (FAT atypical cadherin 3)
- C1QTNF4 (C1q and TNF related 4)
- KYNU (kynureninase)
- AHNAK2 (AHNAK nucleoprotein 2)
- RASSF8 (Ras association domain family member 8)
- TAF5 (TATA-box binding protein associated factor 5)
- STX1B (syntaxin 1B)
- ATOX1 (antioxidant 1 copper chaperone)
- STXBP6 (syntaxin binding protein 6)
- DNLZ (DNL-type zinc finger)
- FLOT2 (flotillin 2)
- IARS2 (isoleucyl-tRNA synthetase 2, mitochondrial)
- POLR1C (RNA polymerase I and III subunit C)
- TAOK1 (TAO kinase 1)
- DEUP1 (deuterosome assembly protein 1)
- TMEM161B (transmembrane protein 161B)
- GLRA1 (glycine receptor alpha 1)
- PLEKHG2 (pleckstrin homology and RhoGEF domain containing G2)
- RASSF5 (Ras association domain family member 5)
- ARRDC4 (arrestin domain containing 4)
- NCS1 (neuronal calcium sensor 1)
- ZMYM6 (zinc finger MYM-type containing 6)
- INAFM1 (InaF motif containing 1)
- HLA-DRB1 (major histocompatibility complex, class II, DR beta 1)
- NSUN6 (NOP2/Sun RNA methyltransferase 6)
- ADCY5 (adenylate cyclase 5)
- MAGI2 (membrane associated guanylate kinase, WW and PDZ domain containing 2)
- ANKLE1 (ankyrin repeat and LEM domain containing 1)
- SERTAD2 (SERTA domain containing 2)
- ACACA (acetyl-CoA carboxylase alpha)
- ITGB5 (integrin subunit beta 5)
- CXCL12 (C-X-C motif chemokine ligand 12)
- HBP1 (HMG-box transcription factor 1)
- OSTM1 (osteoclastogenesis associated transmembrane protein 1)
- ZNF568 (zinc finger protein 568)
- SGSM1 (small G protein signaling modulator 1)
- PAQR8 (progestin and adipoQ receptor family member 8)
- ABCA12 (ATP binding cassette subfamily A member 12)
- ARHGAP21 (Rho GTPase activating protein 21)
- THEM6 (thioesterase superfamily member 6)
- ZNF221 (zinc finger protein 221)
- ABCA5 (ATP binding cassette subfamily A member 5)
- MTMR10 (myotubularin related protein 10)
- PRR5L (proline rich 5 like)
- SLIT1 (slit guidance ligand 1)
- HYI (hydroxypyruvate isomerase (putative))
- VAT1L (vesicle amine transport 1 like)
- SMG5 (SMG5 nonsense mediated mRNA decay factor)
- TNKS2 (tankyrase 2)
- ENTREP1 (endosomal transmembrane epsin interactor 1)
- SNAPC5 (small nuclear RNA activating complex polypeptide 5)
- SEMA3E (semaphorin 3E)
- MAFF (MAF bZIP transcription factor F)
- IER5 (immediate early response 5)
